# Ibrutinib1

Organism: Homo sapiens
Source: Enrichr library Proteomics Drug Atlas 2023
Set type: proteins whose abundance changes after treatment with a compound
Resource: https://www.nature.com/articles/s41587-022-01539-0

Up-regulated or higher (150):
- KLHL23 (kelch like family member 23)
- ZRANB1 (zinc finger RANBP2-type containing 1)
- SRXN1 (sulfiredoxin 1)
- RNF220 (ring finger protein 220)
- DUSP4 (dual specificity phosphatase 4)
- UGDH (UDP-glucose 6-dehydrogenase)
- TSPAN5 (tetraspanin 5)
- ACAT2 (acetyl-CoA acetyltransferase 2)
- GCH1 (GTP cyclohydrolase 1)
- NPC1 (NPC intracellular cholesterol transporter 1)
- ARL4A (ARF like GTPase 4A)
- IGSF8 (immunoglobulin superfamily member 8)
- SQSTM1 (sequestosome 1)
- SMOX (spermine oxidase)
- SERPINI1 (serpin family I member 1)
- TNFRSF10D (TNF receptor superfamily member 10d)
- CD63 (CD63 molecule)
- TSPAN3 (tetraspanin 3)
- TMEM185B (transmembrane protein 185B)
- ACSS2 (acyl-CoA synthetase short chain family member 2)
- CLN3 (CLN3 lysosomal/endosomal transmembrane protein, battenin)
- PAQR7 (progestin and adipoQ receptor family member 7)
- SDCBP (syndecan binding protein)
- TRIB1 (tribbles pseudokinase 1)
- BCAR3 (BCAR3 adaptor protein, NSP family member)
- ODC1 (ornithine decarboxylase 1)
- DEPDC7 (DEP domain containing 7)
- FDFT1 (farnesyl-diphosphate farnesyltransferase 1)
- SYNE4 (spectrin repeat containing nuclear envelope family member 4)
- B4GALT4 (beta-1,4-galactosyltransferase 4)
- APOB (apolipoprotein B)
- TGFB1 (transforming growth factor beta 1)
- CYP51A1 (cytochrome P450 family 51 subfamily A member 1)
- TMEM41B (transmembrane protein 41B)
- PLAUR (plasminogen activator, urokinase receptor)
- RESF1 (retroelement silencing factor 1)
- SERINC1 (serine incorporator 1)
- CORO2B (coronin 2B)
- PAH (phenylalanine hydroxylase)
- LDLR (low density lipoprotein receptor)
- NAB2 (NGFI-A binding protein 2)
- PXDN (peroxidasin)
- SNX10 (sorting nexin 10)
- COPZ1 (coat protein complex I subunit zeta 1)
- WSB1 (WD repeat and SOCS box containing 1)
- SEC24D (SEC24 homolog D, COPII component)
- TTYH3 (tweety family member 3)
- NOMO1 (NODAL modulator 1)
- HMOX1 (heme oxygenase 1)
- DPY30 (dpy-30 histone methyltransferase complex regulatory subunit)
- CYBA (cytochrome b-245 alpha chain)
- FAM199X (family with sequence similarity 199, X-linked)
- HSPA6 (heat shock protein family A (Hsp70) member 6)
- CDC123 (cell division cycle 123)
- NDFIP2 (Nedd4 family interacting protein 2)
- BHLHA15 (basic helix-loop-helix family member a15)
- TCEAL8 (transcription elongation factor A like 8)
- TNS2 (tensin 2)
- FOSL2 (FOS like 2, AP-1 transcription factor subunit)
- AMOTL2 (angiomotin like 2)
- SMTN (smoothelin)
- FTL (ferritin light chain)
- CYP4F11 (cytochrome P450 family 4 subfamily F member 11)
- CBLB (Cbl proto-oncogene B)
- MSMO1 (methylsterol monooxygenase 1)
- TMEM200A (transmembrane protein 200A)
- TNFRSF10B (TNF receptor superfamily member 10b)
- MVD (mevalonate diphosphate decarboxylase)
- LRP10 (LDL receptor related protein 10)
- IFI30 (IFI30 lysosomal thiol reductase)
- DUSP6 (dual specificity phosphatase 6)
- RAB11FIP4 (RAB11 family interacting protein 4)
- DKK1 (dickkopf Wnt signaling pathway inhibitor 1)
- RNF41 (ring finger protein 41)
- CDCP1 (CUB domain containing protein 1)
- IL27RA (interleukin 27 receptor subunit alpha)
- TMUB2 (transmembrane and ubiquitin like domain containing 2)
- PANK3 (pantothenate kinase 3)
- CLDN3 (claudin 3)
- AMOT (angiomotin)
- GCLM (glutamate-cysteine ligase modifier subunit)
- IFRD1 (interferon related developmental regulator 1)
- FADS1 (fatty acid desaturase 1)
- LYST (lysosomal trafficking regulator)
- TIMP1 (TIMP metallopeptidase inhibitor 1)
- OTX1 (orthodenticle homeobox 1)
- ARHGEF39 (Rho guanine nucleotide exchange factor 39)
- ORMDL1 (ORMDL sphingolipid biosynthesis regulator 1)
- HSD17B7 (hydroxysteroid 17-beta dehydrogenase 7)
- ZNF616 (zinc finger protein 616)
- ZEB1 (zinc finger E-box binding homeobox 1)
- ALDOC (aldolase, fructose-bisphosphate C)
- B4GALT5 (beta-1,4-galactosyltransferase 5)
- MVK (mevalonate kinase)
- IDI1 (isopentenyl-diphosphate delta isomerase 1)
- TM7SF3 (transmembrane 7 superfamily member 3)
- HMGCS1 (3-hydroxy-3-methylglutaryl-CoA synthase 1)
- RNF145 (ring finger protein 145)
- EGR1 (early growth response 1)
- NBR1 (NBR1 autophagy cargo receptor)
- RAB19 (RAB19, member RAS oncogene family)
- ADAM19 (ADAM metallopeptidase domain 19)
- GAS6 (growth arrest specific 6)
- SMO (smoothened, frizzled class receptor)
- JAG1 (jagged canonical Notch ligand 1)
- NCOA4 (nuclear receptor coactivator 4)
- PHLDA2 (pleckstrin homology like domain family A member 2)
- INPP5J (inositol polyphosphate-5-phosphatase J)
- TNFRSF21 (TNF receptor superfamily member 21)
- ALAS1 (5'-aminolevulinate synthase 1)
- IFITM3 (interferon induced transmembrane protein 3)
- POP5 (POP5 ribonuclease P/MRP subunit)
- WDR20 (WD repeat domain 20)
- NQO1 (NAD(P)H quinone dehydrogenase 1)
- YY1AP1 (YY1 associated protein 1)
- SCD (stearoyl-CoA desaturase)
- SQLE (squalene epoxidase)
- TSPYL2 (TSPY like 2)
- ZFP36L1 (ZFP36 like 1 zinc finger CCCH-type)
- PANK1 (pantothenate kinase 1)
- TTC39A (tetratricopeptide repeat domain 39A)
- AEN (apoptosis enhancing nuclease)
- DES (desmin)
- SPRY4 (sprouty RTK signaling antagonist 4)
- SPDL1 (spindle apparatus coiled-coil protein 1)
- OBSL1 (obscurin like cytoskeletal adaptor 1)
- FTH1 (ferritin heavy chain 1)
- SELENOS (selenoprotein S)
- GCLC (glutamate-cysteine ligase catalytic subunit)
- ABHD3 (abhydrolase domain containing 3, phospholipase)
- RNF149 (ring finger protein 149)
- SERPINB8 (serpin family B member 8)
- ALKBH5 (alkB homolog 5, RNA demethylase)
- ALKBH6 (alkB homolog 6, nucleotide demethylase)
- TRIM15 (tripartite motif containing 15)
- PPP1R15B (protein phosphatase 1 regulatory subunit 15B)
- DHCR24 (24-dehydrocholesterol reductase)
- MICA (MHC class I polypeptide-related sequence A)
- MAGEA6 (MAGE family member A6)
- NUCB2 (nucleobindin 2)
- MCL1 (MCL1 apoptosis regulator, BCL2 family member)
- JUNB (JunB proto-oncogene, AP-1 transcription factor subunit)
- MAP3K1 (mitogen-activated protein kinase kinase kinase 1)
- ETS2 (ETS proto-oncogene 2, transcription factor)
- LYPD3 (LY6/PLAUR domain containing 3)
- ANKH (ANKH inorganic pyrophosphate transport regulator)
- MANEA (mannosidase endo-alpha)
- DHCR7 (7-dehydrocholesterol reductase)
- CARD8 (caspase recruitment domain family member 8)
- ACSL3 (acyl-CoA synthetase long chain family member 3)

Down-regulated or lower (148):
- ABLIM2 (actin binding LIM protein family member 2)
- ADAM21 (ADAM metallopeptidase domain 21)
- AGAP1 (ArfGAP with GTPase domain, ankyrin repeat and PH domain 1)
- ALDH1A1 (aldehyde dehydrogenase 1 family member A1)
- ALDH1A3 (aldehyde dehydrogenase 1 family member A3)
- ALDH3B1 (aldehyde dehydrogenase 3 family member B1)
- ALG10B (ALG10 alpha-1,2-glucosyltransferase B)
- ALG3 (ALG3 alpha-1,3- mannosyltransferase)
- ANKRD16 (ankyrin repeat domain 16)
- ANKRD39 (ankyrin repeat domain 39)
- AOC1 (amine oxidase copper containing 1)
- APOBEC3B (apolipoprotein B mRNA editing enzyme catalytic subunit 3B)
- ARG2 (arginase 2)
- ARID5B (AT-rich interaction domain 5B)
- ARL4C (ARF like GTPase 4C)
- ARMCX5 (armadillo repeat containing X-linked 5)
- ASTE1 (asteroid structure-specific endonuclease 1)
- ATG14 (autophagy related 14)
- ATG2B (autophagy related 2B)
- AUNIP (aurora kinase A and ninein interacting protein)
- AZGP1 (alpha-2-glycoprotein 1, zinc-binding)
- BBS9 (Bardet-Biedl syndrome 9)
- BCAM (basal cell adhesion molecule (Lutheran blood group))
- CACNA2D2 (calcium voltage-gated channel auxiliary subunit alpha2delta 2)
- CCDC32 (coiled-coil domain containing 32)
- CCDC66 (coiled-coil domain containing 66)
- CCDC9B (coiled-coil domain containing 9B)
- CDC42EP3 (CDC42 effector protein 3)
- CDC45 (cell division cycle 45)
- CDK6 (cyclin dependent kinase 6)
- CEP85L (centrosomal protein 85L)
- CMC4 (C-X9-C motif containing 4)
- COA7 (cytochrome c oxidase assembly factor 7)
- COBL (cordon-bleu WH2 repeat protein)
- COL12A1 (collagen type XII alpha 1 chain)
- COL6A6 (collagen type VI alpha 6 chain)
- COX19 (cytochrome c oxidase assembly factor COX19)
- CPA4 (carboxypeptidase A4)
- CROCC2 (ciliary rootlet coiled-coil, rootletin family member 2)
- CRPPA (CDP-L-ribitol pyrophosphorylase A)
- CYB5D2 (cytochrome b5 domain containing 2)
- CYBC1 (cytochrome b-245 chaperone 1)
- DCLRE1B (DNA cross-link repair 1B)
- DDX46 (DEAD-box helicase 46)
- DEDD2 (death effector domain containing 2)
- DENND5B (DENN domain containing 5B)
- DHRS3 (dehydrogenase/reductase 3)
- DIPK1B (divergent protein kinase domain 1B)
- DNAH5 (dynein axonemal heavy chain 5)
- EFCAB14 (EF-hand calcium binding domain 14)
- ELF3 (E74 like ETS transcription factor 3)
- ENDOG (endonuclease G)
- EREG (epiregulin)
- EVL (Enah/Vasp-like)
- F10 (coagulation factor X)
- F3 (coagulation factor III, tissue factor)
- FBXW8 (F-box and WD repeat domain containing 8)
- FGFBP1 (fibroblast growth factor binding protein 1)
- FRAS1 (Fraser extracellular matrix complex subunit 1)
- FRY (FRY microtubule binding protein)
- GDA (guanine deaminase)
- GLRX5 (glutaredoxin 5)
- GPR179 (G protein-coupled receptor 179)
- GREB1L (GREB1 like retinoic acid receptor coactivator)
- GRTP1 (growth hormone regulated TBC protein 1)
- HAL (histidine ammonia-lyase)
- HAS3 (hyaluronan synthase 3)
- HMGCR (3-hydroxy-3-methylglutaryl-CoA reductase)
- HOXB9 (homeobox B9)
- HPX (hemopexin)
- IGFBP6 (insulin like growth factor binding protein 6)
- INPP4B (inositol polyphosphate-4-phosphatase type II B)
- IVNS1ABP (influenza virus NS1A binding protein)
- JUN (Jun proto-oncogene, AP-1 transcription factor subunit)
- KALRN (kalirin RhoGEF kinase)
- KBTBD6 (kelch repeat and BTB domain containing 6)
- KIZ (kizuna centrosomal protein)
- KLF10 (KLF transcription factor 10)
- KMT2B (lysine methyltransferase 2B)
- LAMA5 (laminin subunit alpha 5)
- LIPT1 (lipoyltransferase 1)
- LRP11 (LDL receptor related protein 11)
- LRRC46 (leucine rich repeat containing 46)
- LTBP3 (latent transforming growth factor beta binding protein 3)
- LTBP4 (latent transforming growth factor beta binding protein 4)
- MISP (mitotic spindle positioning)
- MKRN3 (makorin ring finger protein 3)
- MKX (mohawk homeobox)
- MMP14 (matrix metallopeptidase 14)
- MOSPD2 (motile sperm domain containing 2)
- MSLN (mesothelin)
- MTUS1 (microtubule associated scaffold protein 1)
- NEK3 (NIMA related kinase 3)
- NME4 (NME/NM23 nucleoside diphosphate kinase 4)
- NR1D2 (nuclear receptor subfamily 1 group D member 2)
- OGFOD2 (2-oxoglutarate and iron dependent oxygenase domain containing 2)
- OGFOD3 (2-oxoglutarate and iron dependent oxygenase domain containing 3)
- OPA3 (outer mitochondrial membrane lipid metabolism regulator OPA3)
- PALB2 (partner and localizer of BRCA2)
- PKHD1L1 (PKHD1 like 1)
- PLIN2 (perilipin 2)
- POFUT3 (protein O-fucosyltransferase 3)
- PPM1L (protein phosphatase, Mg2+/Mn2+ dependent 1L)
- PPTC7 (protein phosphatase targeting COQ7)
- PRAME (PRAME nuclear receptor transcriptional regulator)
- PRXL2B (peroxiredoxin like 2B)
- PRXL2C (peroxiredoxin like 2C)
- PUSL1 (pseudouridine synthase like 1)
- RBFA (ribosome binding factor A)
- RBM41 (RNA binding motif protein 41)
- RBMS2 (RNA binding motif single stranded interacting protein 2)
- RELL1 (RELT like 1)
- RGPD2 (RANBP2 like and GRIP domain containing 2)
- RNF141 (ring finger protein 141)
- RSAD1 (radical S-adenosyl methionine domain containing 1)
- SAMD4A (sterile alpha motif domain containing 4A)
- SDC4 (syndecan 4)
- SDR16C5 (short chain dehydrogenase/reductase family 16C member 5)
- SEMA6B (semaphorin 6B)
- SEMA7A (semaphorin 7A (JohnMiltonHagen blood group))
- SGMS2 (sphingomyelin synthase 2)
- SLC1A4 (solute carrier family 1 member 4)
- SLC38A12 (solute carrier family 38 member 12)
- SLC39A8 (solute carrier family 39 member 8)
- SMPD1 (sphingomyelin phosphodiesterase 1)
- STAB1 (stabilin 1)
- STEAP3 (STEAP3 metalloreductase)
- STOML1 (stomatin like 1)
- SYBU (syntabulin)
- TCHP (trichoplein keratin filament binding)
- TEC (tec protein tyrosine kinase)
- TFAP2E (transcription factor AP-2 epsilon)
- TJP1 (tight junction protein 1)
- TMEM131L (transmembrane 131 like)
- TMEM40 (transmembrane protein 40)
- TMEM87B (transmembrane protein 87B)
- TNKS2 (tankyrase 2)
- TNS3 (tensin 3)
- UNC93B1 (unc-93B1 regulator of TLR signaling)
- UROS (uroporphyrinogen III synthase)
- WASHC3 (WASH complex subunit 3)
- YPEL5 (yippee like 5)
- ZBTB20 (zinc finger and BTB domain containing 20)
- ZDHHC2 (zDHHC palmitoyltransferase 2)
- ZFHX4 (zinc finger homeobox 4)
- ZFP1 (ZFP1 zinc finger protein)
- ZNF165 (zinc finger protein 165)
- ZNF174 (zinc finger protein 174)
